Set: LY2801653
Species: Homo sapiens
Database: Enrichr library Proteomics Drug Atlas 2023
Set type: proteins whose abundance changes after treatment with a compound
Resource: https://www.nature.com/articles/s41587-022-01539-0

Up-regulated or higher (147):
AASDH, ABCA2, ABHD3, ACSL5, ADAT1, ADGRG6, AHR, ALDH3B1, AREL1, ARL13B, ASXL2, ATP8B1, B3GALNT2, B4GALT7, BHLHA15, BRIP1, BTBD3, CD55, CHPF, CHST7, CLCC1, CNOT6L, CNTNAP3, COL6A2, COMTD1,
COQ8A, COX19, CRAMP1, CSNK1G3, CTBS, CYP24A1, CYP2U1, CYP51A1, DCUN1D3, DHRS3, DPP7, DSTN, DUS2, DUSP4, DYNLT3, EEF1A1, EGFL7, ELF3, ERN1, ERVMER34-1, F5, FAAP24, FBXL6, FGB, FN1,
FOXC1, FOXO1, FRAS1, FTH1, FUT8, GPRC5C, GSE1, GULP1, H6PD, IBTK, IFRD2, INPP4B, INSR, KDM6A, LAMB1, LIPH, LRATD2, LTBP3, LYRM1, MAGI1, MAN1A1, MELTF, MET, MMP14, MRNIP,
MROH1, MTG2, MUTYH, MYADM, MYL9, MYO15A, MYT1, NAXD, NECTIN3, NFE2L1, NFIB, NLRX1, NMRAL1, NR3C1, NT5E, NUDT18, PDE7A, PDLIM3, PDLIM5, PGGHG, PITPNC1, PITPNM1, PLCG2, PLEKHA3, PLIN2,
PLOD2, PLSCR1, POGLUT3, POP5, PPFIBP1, PRPF40B, PRX, PTP4A1, PTPN13, PTPRG, RGPD2, RNF141, SEC14L2, SERPINE2, SIAE, SLF2, SPRY4, SREBF1, STN1, TAF10, TAF1A, TAGLN, TCIRG1, TEX15, TGIF1,
TIFA, TMEM179B, TMEM231, TONSL, TRAIP, TRIM13, TRIM2, TST, TTLL4, VWA1, YDJC, ZBTB2, ZBTB43, ZFHX3, ZFX, ZKSCAN1, ZNF197, ZNF362, ZNF397, ZNF440, ZNF587, ZNF749

Down-regulated or lower (143):
CPA4, ANP32A, SLC2A1, GTSF1, FAM234B, PSRC1, FBXO3, DBN1, EEF1B2, ANLN, VIM, HMGCR, ATP6V0D1, PDP2, HMGCS1, TRAK2, DYNLL1, CBFA2T2, NDRG2, SEC14L1, CCNB1, SEMA6B, STMN2, HLA-C, PTMA,
PDP1, CDKN1A, MLPH, IGFN1, LCORL, YAP1, CALM2, CDC25B, CLU, LIX1L, UBE2W, TNNC2, CLNS1A, ADIRF, CEP97, TIMP1, IFITM3, S100A6, EPS8L1, SIRT2, TPM1, NR2F2, AMD1, CACUL1, UBE2J1,
SYTL3, UBE2C, COPS8, ZNF428, SDC4, CDC34, CHURC1, WWC1, TIMP2, TPGS1, RIPK4, ATP2C2, SMTN, ALG3, HSPA6, TSTD1, ZNF184, BCL2L1, RABEP1, TSR2, HSPB1, GAS6, MSMO1, NUCB1, MARK2,
ATXN2, MT1E, UBXN7, JPT1, TMSB10, DNAJB14, NES, STMN1, MT1X, MICA, GLO1, B4GALT5, AKT1S1, UBXN8, BSDC1, TPM2, COPS4, FGD6, HSPA1A, SLC38A2, FDFT1, UBE2R2, NASP, EREG, S100A14,
TBC1D2, PBDC1, KHSRP, KMT5A, CCND1, LIMK1, MT2A, ACBD6, REX1BD, RCN2, AZGP1, DDAH2, CXADR, GAS2L3, TPRN, PTMS, DERPC, ODC1, TPM3, NECAP1, ATP6V1F, COMMD8, CKS2, TSPYL2, UNC13D,
TPM4, NCSTN, SPINT2, TIMM8A, DCTN2, FOSL1, ABCA7, HGFAC, DNAJB12, CST6, MSLN, NAV3, SPC24, JUN, SRXN1, ZFP1, UPP1, STMN3
